NDUFS1
Homo sapiens, Harmonizome dataset CM4AI KOLF21J CRISPRi Gene Perturbation Atlas

NADH dehydrogenase (ubiquinone) Fe-S protein 1, 75kDa (NADH-coenzyme Q reductase). The protein encoded by this gene belongs to the complex I 75 kDa subunit family. Mammalian complex I is composed of 45 different subunits. It locates at the mitochondrial inner membrane. This protein has NADH dehydrogenase activity and oxidoreductase activity. It transfers electrons from NADH to the respiratory chain. The immediate electron acceptor for the enzyme is believed to be ubiquinone. This protein is the largest subunit of complex I and it is a component of the iron-sulfur (IP) fragment of the enzyme. It may form part of the active site crevice where NADH is oxidized. Mutations in this gene are associated with complex I deficiency. Several transcript variants encoding different isoforms have been found for this gene. [provided by RefSeq, Jan 2011] (NCBI Entrez Gene Database, 4719)

Set type: gene perturbation
Association: gene-gene perturbation associations by differential expression of gene A following perturbation of gene B
Measurement: gene expression by RNA-seq

Increased expression (212):
XPNPEP2 BSND PRELP BTC TNFSF15 UMOD DAPP1 MUC5B SLC30A4 GYPB LRRTM1 RXFP2 SIX2 PLEKHG7 SLC6A18 CD274 INHBB ZACN FGF22 SLC6A4 NPAP1 TRIM77 ANKRD34A TDRD6 ERAP2
RNASE6 SPDEF NRSN1 FXYD2 IRX4 POPDC2 TCN1 IFITM10 DDX53 VCX C9orf152 TMEM71 TNS4 PSCA GMNC LRRC61 LRRC63 SLC37A3 ACOT12 TAS2R41 HNF4A SPATA31H1 TRPC7 RD3 ASB11
SPRR2F PDC SMLR1 TMPRSS3 ASB4 FOXC1 AVPR1A NECTIN4 SPMAP2 ZNF593OS ZNG1B H3-7 SMIM31 IHO1 CLEC20A GSTT4 CCDC9B MYPN SERPINA1 LY6H OR2L2 APOBEC1 SH3TC1 OR8D4 NXPE2
TMIE PRB4 ZNF98 SLC22A16 CCR3 CCR9 DYNLRB2 F5 ABCA9 CNTN6 MOV10L1 GDF6 STARD6 ARHGAP15 SAMD11 ATP6V1B1 SPDYE2B ZNF132 NPFFR1 SPATA3 CPA2 PCDHGA2 LMOD2 IFITM5 IL40
DSC1 TEKT2 BPIFB1 CCL15 RSAD2 SUPT20HL1 GP5 CERKL GSTT2B AQP7 CXCR4 ANKRD61 NANOGNB ZCCHC12 ZNF750 CHST5 ARHGAP40 CNR2 DKK1 LRRN4 CXorf58 IL18RAP TEX26 SLC18A1 RIIAD1
PCDHAC2 KCNA2 SIGLEC15 SYNGR4 CTSW SOSTDC1 QRFP CCNI2 MYLK2 LGALS12 NMBR GSDMC NPPA OR13A1 SLC34A2 TMEM156 LAMP3 ADAP1 GNG8 FAM86B2 USP17L7 ABCA13 TMIGD2 KRT15 OR9Q1
EIF3I ADAM29 APOB PPP1R3G PLA2G4E SLC12A4 OSGEPL1 LRRIQ3 EML1 FIS1 FSD1L TMEM151A NEIL1 CASC3 BACH2 STK3 MXRA8 PGM1 NCBP2 MIA3 F13A1 SLC35B2 GPR20 TCL1A DSE
FOXRED1 DHX16 SERINC1 UBE2B ITGA11 AKNAD1 RHOG RANBP3 COIL NT5C2 MNT MMP26 TMX3 ZC3H7B COX7A2L TMEM184B BBX ZBED5 NBPF8 IL15RA PTPN7 CDC7 MTUS1 SGTB BTBD3
FRA10AC1 RNASEK FADS3 EPC2 FAM171B MAP3K2 LRRC37A2 AEBP1 RPF1 PTPN3 ZMYND19 TMEM37

Decreased expression (90):
FAM240C, NEU4, PSPN, SPACA3, RPH3A, GAD2, ALDH8A1, RNASEL, TAL2, IL17C, OPN1SW, NFAM1, MUC6, INHBC, CIMAP1B, MUSTN1, CNTN5, DDTL, REC114, SIM2, PRRG4, ISM2, KBTBD11, GJA4, CLCNKB,
AQP1, ZMYND10, XG, GABRQ, GABRE, CYP2C18, MZB1, C22orf42, NT5DC4, SPHKAP, ACKR2, PPEF1, NTNG2, SPINT2, ALOX12, SSPN, KIF2C, TEX11, ERG, E2F2, RBM24, NECTIN2, MAP3K13, MAP7D2, OVGP1,
ZNG1F, WDR25, SPACDR, ELMO3, ANKRD31, FAM167B, H4C11, TMEM190, PLPBP, ZHX3, CFAP74, RHOV, NR1H3, NAT1, SLC26A7, METAP1D, BUB1B-PAK6, HGF, NDUFS6, GINS1, NPIPA6, RNF128, C3, TENM1, PDGFB,
CREG2, OVCH2, WNT5A, MRNIP, UBLCP1, ZNF300, ADNP2, SPDYE12, NADSYN1, PRKAB2, UNC50, PRPF19, CREBZF, RNFT1, IMMT
